Organism: Homo sapiens
Source: Harmonizome dataset Tahoe Therapeutics Tahoe 100M Perturbation Atlas
Set type: drug perturbation
Association: gene-drug perturbation associations by differential expression of gene following drug perturbation
Measurement: gene expression by RNA-seq

Increased expression (100):
HSP90B1, GBE1, INTS6, CEMIP2, BNIP3L, FNDC3B, DNAJC3, SPTAN1, LRRC23, HYOU1, PDIA4, APLP2, NEBL, SEC24D, CTBP2, ERO1B, WWOX, HSPA5, GFPT1, HOMER1, PIK3R3, GOLGB1, SLC39A14, HIVEP2, TGFB1,
ZSWIM6, LARP1B, EXT1, KLHL29, HERPUD1, NIBAN1, GPC5, RIPK1, AEBP2, SLC9A1, PRKCA, FUS, TLN1, PGM3, ATP2A2, NASP, TIMP2, ABTB2, CADPS2, CLIC4, NABP1, CFAP44, RCC1, KDM4B, RUNX1,
SEL1L, SEMA4A, PPP1R13B, JAK1, MACROD2, POU2F2, GLS2, BAIAP2, BBS9, TTC3, DNAJA1, EZH2, NDUFAF6, GRB10, TXNDC16, TRIM72, ASS1, LIMCH1, TEX14, EFNB2, CCNYL1, CRELD2, VEGFA, SEC61A1, MCTP2,
SMARCA2, NXF1, PPP1R10, IFRD1, COG6, MYLIP, DNAJC6, ABHD5, CALR, POLN, KIF16B, ERN1, GMDS, GTF2B, SPICE1, NCKAP5L, ACAP2, GCH1, KDM3A, RYBP, CHD9, TUFT1, SLC16A3, CYP20A1, SHANK2

Decreased expression (100):
- FAT1 (FAT atypical cadherin 1)
- GAPDH (glyceraldehyde-3-phosphate dehydrogenase)
- PTMA (prothymosin alpha)
- AHNAK (AHNAK nucleoprotein)
- MKI67 (marker of proliferation Ki-67)
- TXNRD1 (thioredoxin reductase 1)
- TOP2A (DNA topoisomerase II alpha)
- ENO1 (enolase 1)
- HSP90AB1 (heat shock protein 90 alpha family class B member 1)
- TMSB10 (thymosin beta 10)
- TPM4 (tropomyosin 4)
- EZR (ezrin)
- LOC112694756 (uncharaterized LOC112694756)
- NFAT5 (nuclear factor of activated T cells 5)
- PABPC1 (poly(A) binding protein cytoplasmic 1)
- ARL6IP1 (ARL6 interacting reticulophagy regulator 1)
- TPT1 (tumor protein, translationally-controlled 1)
- PGK1 (phosphoglycerate kinase 1)
- KRT18 (keratin 18)
- P4HB (prolyl 4-hydroxylase subunit beta)
- CENPF (centromere protein F)
- TENM3 (teneurin transmembrane protein 3)
- ERRFI1 (ERBB receptor feedback inhibitor 1)
- APBB2 (amyloid beta precursor protein binding family B member 2)
- MED13L (mediator complex subunit 13L)
- NF1 (neurofibromin 1)
- NDRG1 (N-myc downstream regulated 1)
- SERINC5 (serine incorporator 5)
- PATJ (PATJ crumbs cell polarity complex component)
- RPS6 (ribosomal protein S6)
- DLG1 (discs large MAGUK scaffold protein 1)
- NUCKS1 (nuclear casein kinase and cyclin dependent kinase substrate 1)
- CSDE1 (cold shock domain containing E1)
- HNRNPU (heterogeneous nuclear ribonucleoprotein U)
- HSPD1 (heat shock protein family D (Hsp60) member 1)
- JMJD1C (jumonji domain containing 1C)
- RAD21 (RAD21 cohesin complex component)
- KPNB1 (karyopherin subunit beta 1)
- LDHA (lactate dehydrogenase A)
- HMGB2 (high mobility group box 2)
- EPCAM (epithelial cell adhesion molecule)
- YWHAZ (tyrosine 3-monooxygenase/tryptophan 5-monooxygenase activation protein zeta)
- CSNK1A1 (casein kinase 1 alpha 1)
- RBPJ (recombination signal binding protein for immunoglobulin kappa J region)
- HSP90AA1 (heat shock protein 90 alpha family class A member 1)
- HNRNPA2B1 (heterogeneous nuclear ribonucleoprotein A2/B1)
- SCD (stearoyl-CoA desaturase)
- ACTG1 (actin gamma 1)
- PPP2R2A (protein phosphatase 2 regulatory subunit Balpha)
- CD2AP (CD2 associated protein)
- PKP2 (plakophilin 2)
- KRT8 (keratin 8)
- PTBP3 (polypyrimidine tract binding protein 3)
- NOP58 (NOP58 ribonucleoprotein)
- CTNND1 (catenin delta 1)
- ASPM (assembly factor for spindle microtubules)
- NPM1 (nucleophosmin 1)
- PRRC2B (proline rich coiled-coil 2B)
- VCL (vinculin)
- NPEPPS (aminopeptidase puromycin sensitive)
- YWHAE (tyrosine 3-monooxygenase/tryptophan 5-monooxygenase activation protein epsilon)
- EIF1 (eukaryotic translation initiation factor 1)
- MSI2 (musashi RNA binding protein 2)
- TUBA1B (tubulin alpha 1b)
- PKM (pyruvate kinase M1/2)
- PHLDA1 (pleckstrin homology like domain family A member 1)
- LRBA (LPS responsive beige-like anchor protein)
- SRRM2 (serine/arginine repetitive matrix 2)
- POTEF (POTE ankyrin domain family member F)
- TMEM87A (transmembrane protein 87A)
- PRAG1 (PEAK1 related, kinase-activating pseudokinase 1)
- SPTBN1 (spectrin beta, non-erythrocytic 1)
- NQO1 (NAD(P)H quinone dehydrogenase 1)
- FRMD5 (FERM domain containing 5)
- BIRC6 (baculoviral IAP repeat containing 6)
- ARHGAP5 (Rho GTPase activating protein 5)
- PTGES3 (prostaglandin E synthase 3)
- EIF3A (eukaryotic translation initiation factor 3 subunit A)
- BPTF (bromodomain PHD finger transcription factor)
- KTN1 (kinectin 1)
- ANKRD11 (ankyrin repeat domain 11)
- MYOF (myoferlin)
- LOC102724023 (glutamine amidotransferase class 1 domain containing 3B)
- KLF6 (KLF transcription factor 6)
- VMP1 (vacuole membrane protein 1)
- SERPINB1 (serpin family B member 1)
- ATRX (ATRX chromatin remodeler)
- RACK1 (receptor for activated C kinase 1)
- DDX17 (DEAD-box helicase 17)
- ANKRD12 (ankyrin repeat domain 12)
- SON (SON DNA and RNA binding protein)
- APP (amyloid beta precursor protein)
- HNRNPD (heterogeneous nuclear ribonucleoprotein D)
- ROCK1 (Rho associated coiled-coil containing protein kinase 1)
- ANKRD17 (ankyrin repeat domain 17)
- TUBB (tubulin beta class I)
- FDPS (farnesyl diphosphate synthase)
- MATR3 (matrin 3)
- ARL5B (ARF like GTPase 5B)
- MYH9 (myosin heavy chain 9)

Set: Lipoic acid_HCT15
Lipoic acid perturbation in HCT15 cell line (Tahoe Therapeutics)
